# NLK knockdown 96h A549

Organism: Homo sapiens
Source: Enrichr library L1000 Kinase and GPCR Perturbations
Set type: genes differentially expressed after knockdown, knockout, mutation or overexpression of the named gene
Resource: https://clue.io/

Up-regulated or higher (300):
ADAM3A, ADAM7, ADAMTS7, ADD2, ADPRH, AGTR2, AKAP10, AKAP11, ANGPT4, ANKRD26, AP4S1, APOE, ARL4D, ARMC8, ARNT, ARR3, ASIC2, ASIP, ATAD5, ATP1B4, B3GALT1, BICDL1, BLMH, BMP1, BPY2,
BTRC, C1orf159, CAMKV, CCDC82, CCL11, CCNK, CCR3, CCR4, CDC25A, CDK13, CEACAM4, CEBPD, CENPO, CIAO3, CRHR1, CRISP1, CSF2, CST8, CTDSPL, CUL2, CYTH3, DHX34, DLC1, DNAJC15, DNASE1L2,
DPY19L1P1, DTX2P1-UPK3BP1-PMS2P11, EDDM3A, EDDM3B, EFNA2, EIF4EBP1, EIF5A2, EPRS1, EPS15L1, ETV3, F2RL2, FBXL2, FBXO22, FBXO4, FCGR1A, FCGR2C, FER1L4, FKRP, FLJ42627, FOLR3, FOXE3, FSCN2, FZD8, GAB1, GABPB1,
GABRA3, GCC1, GJA9, GJC1, GLRA1, GOLGA8G, GOSR2, GP6, GPALPP1, GPR135, GPR25, GPR32, GPR50, GREB1L, GYPE, H1-1, H2AC4, H3C1, H3C8, H4C7, H4C8, HBEGF, HCRTR1, HES2, HIC1,
HMGCR, HMHB1, HNRNPA3P1, HOXA11, HOXD3, HUWE1, IFNA2, IFRD1, IGH, IGLV6-57, IKZF1, IL1RN, IL3, INKA2, INTS3, ITSN1, IVD, JPT2, KCNA2, KCNAB1, KCNB1, KCNG1, KCNIP2, KIR2DS2, KIR3DL3,
KLF17P1, KLF9, KLRC4, KRT36, KRT37, KRT38, KRT84, KRTAP1-3, KSR1, LAMA2, LAMA4, LATS1, LDLR, LHCGR, LIM2, LOC100130741, LRRC14, MAN1A2, MAP7D3, MAT2A, MC5R, MCL1, MED27, MIP, MMP1,
MMP26, MOSPD2, MROH9, MRPS12, MTMR10, MTMR2, MTMR8, MUSK, MYC, MYEF2, MYO3A, N4BP2L2, NDOR1, NEUROG3, NKX2-5, NPVF, NSD3, OPRK1, OPRM1, OR12D2, OR1F2P, OR2J2, PCDHB11, PCDHB3, PCYT1A,
PDE12, PDE7B, PDGFB, PDS5B, PFN1, PGAM1, PGRMC1, PHF8, PHGDH, PHTF1, PIK3R3, PMS2P3, PNN, POGLUT2, POU2F2, PPFIA3, PPP1R3A, PRDM9, PRELID3A, PRKAG2, PRX, PSMD4, PTPN12, PTPN21, PXN,
PYCR1, PYGL, PYGO1, QTMAN, RAB11FIP3, RAB27A, RAB40A, RABL6, RAD51, RAD54L, RALGAPA1, RASSF8, RBM26, RBM34, RBM5, RBMXL2, REL, RFX3, RGS11, RHBDL1, RHEB, RNF216, ROR1, ROS1, RPLP2,
RPS2, RRAGB, RSRC2, SCIN, SCN10A, SEMA3F, SENP6, SERPINH1, SETD2, SIX5, SLC4A7, SLC5A4, SLC6A2, SLC8A2, SLIT3, SNRNP70, SORCS3, SOX21, SP4, SPART, SPINT3, SRPK2, SRR, ST7, ST8SIA3,
STAMBPL1, STRN, SUPT20H, SYN3, SYT12, TAOK2, TAX1BP1, TBX4, TDRD1, TDRD3, TEX15, TEX41, TFG, TIAL1, TLE1, TLL1, TLN2, TNFRSF4, TNP2, TP73, TRAK1, TRAV8-3, TRIM46, TRO, TRPM1,
TSC22D4, TSPYL2, TUBGCP4, UBE3A, ULBP1, URB1, USP46, VPS53, VWA8, WDR46, WDR59, WNT2B, ZBTB7C, ZFP36, ZKSCAN3, ZKSCAN5, ZNF134, ZNF154, ZNF280A, ZNF391, ZNF419, ZNF484, ZNF549, ZNF614, ZSCAN2

Down-regulated or lower (300):
ABHD6, ACOT11, ACTL7B, ACTR5, ACVR1B, ADRB3, AGGF1, AGO4, AKAP3, ALPI, ALX4, AMELY, ANKMY1, ANKRD34C, ATP11A, ATP2B3, ATPAF2, BLVRA, BTF3, BTG4, C3orf36, CACNA1I, CADPS, CAPN10, CASP9,
CCDC134, CCDC33, CCNB1, CCT6B, CD101, CD68, CDADC1, CDK20, CEP250, CERNA1, CFAP410, CFL1, CHERP, CHRM5, CHRNB4, CHTOP, CLTA, CPNE3, CPSF4, CRYBG2, CRYGA, CRYGC, DCAF15, DCTN2, DDX23,
DGCR2, DHX58, DLGAP4, DLX4, DNAL4, DOHH, DOT1L, DPH2, DPYS, DTNB, EEF1A1, EMC1, EMILIN2, EPCIP, ESRRA, ETFB, FAAH, FAM182B, FAM186A, FAM76A, FAM90A1, FGF6, FLJ11292, FN3K, FOXRED2,
FSHR, GABRR2, GALE, GGTLC1, GOLGA2P5, GPR137, GPRIN2, GRIK3, GRK1, GRK4, GTPBP10, H6PD, HAP1, HCG9, HDAC6, HDGF, HECW1, HEYL, HFE, HNF4A, HS3ST3B1, HTR4, IDUA, IFNAR2, IKZF4,
IL27RA, IL5RA, INCENP, ING2, INSL4, INTS5, IREB2, JPH2, KANSL1L, KBTBD4, KCNC4, KCNJ5, KCNQ4, KCNV1, KIF24, KIF25, KMT2D, LARGE1, LENEP, LETM1, LILRA1, LIMK1, LMF2, LMTK2, LOC100093698,
LOC100128640, LOC100131298, LOC440792, LPGAT1, LRRC75B, LY6G5C, LYPLA2, LYZL6, MAG, MAP4K2, MAP6D1, MAPK4, MASP1, MBD3, MCM3AP, MGAT3, MKRN7P, MMP20, MORC1, MPPED1, MRM1, MTDH, MTMR3, MVB12B, MYH13,
MYO9B, NAAA, NAGA, NELFA, NEUROD6, NIT1, NMUR1, NOCT, NOP14-AS1, NOS1, NOVA2, NR1I3, NR2E3, NRF1, NRL, NUDC, NUP214, NUP93, NYX, OCEL1, OCLM, ONECUT1, OPRL1, PACC1, PAFAH1B3,
PAOX, PARD6B, PCDHA2, PCDHA3, PCMT1, PCNA, PDE11A, PDE6A, PDS5A, PEX5, PGK2, PIGO, PIN1P1, POLDIP3, POU3F4, PPARA, PPCS, PPEF2, PPFIBP2, PPIEL, PPIL2, PPP6R2, PREX2, PROZ, PSG4,
PSME1, PSME2, PTCRA, RABGGTA, RAE1, RAI1, RPL27, RPL30, RPL41, RPL7A, RPL9, RPLP0, RPS10, RPS13, RPS18, RPS27, RPS29, RPS4X, RSPH6A, S100A13, S100A6, SBF1, SCN8A, SCTR, SEC14L3,
SERPINB10, SETD1A, SFI1, SGF29, SH3BP2, SIK2, SIRT1, SIRT4, SIRT5, SLC18A3, SLC1A7, SLC30A5, SLC34A1, SLC35A2, SLC35F6, SLC49A3, SLC66A3, SLC8B1, SLC9A8, SOX30, SPACA1, SPAM1, SPATA1, SSX7, STX2,
TAF5L, TAF6L, TAFAZZIN, TAS2R13, TBC1D29P, TBR1, TBX5, TCF20, TCP10L, TDRKH, TFAP4, TFIP11, THAP3, TMEM109, TMEM183A, TMEM222, TMEM238L, TMEM94, TNFSF12, TOM1, TOP3A, TP53BP2, TRAPPC9, TRMO, TRMT2A,
TRMT44, TRMT9B, TRNAU1AP, TRPC5, TRPC7, TSFM, TSKS, TTC21B, TTC22, TTTY2, UBC, UBXN1, USP20, USP49, VAV1, VPS16, VSTM4, WDR55, WRAP53, XRCC6, ZNF205-AS1, ZNF221, ZNF471, ZNF821, ZSCAN5A
